Gene set: BE-51-FL19_1uM
Species: Homo sapiens
Database: Harmonizome dataset NIBR DRUG-seq U2OS MoA Box Gene Expression Profiles
Description: Dose=1uM (Novartis)
Set type: drug perturbation
Association: gene-drug perturbation associations by differential expression of gene following drug perturbation
Measurement: gene expression by RNA-seq

Increased expression (8):
- UQCRQ (ubiquinol-cytochrome c reductase complex III subunit VII)
- MYL6 (myosin light chain 6)
- C5orf46 (chromosome 5 open reading frame 46)
- RPL30 (ribosomal protein L30)
- RPS12 (ribosomal protein S12)
- SF3B6 (splicing factor 3b subunit 6)
- RPS17 (ribosomal protein S17)
- RPS24 (ribosomal protein S24)

Decreased expression (19):
- ERGIC1 (endoplasmic reticulum-golgi intermediate compartment 1)
- RNASEH2A (ribonuclease H2 subunit A)
- PLEKHF1 (pleckstrin homology and FYVE domain containing 1)
- TK1 (thymidine kinase 1)
- SRMS (src-related kinase lacking C-terminal regulatory tyrosine and N-terminal myristylation sites)
- CARS2 (cysteinyl-tRNA synthetase 2, mitochondrial)
- XPOT (exportin for tRNA)
- C11orf68 (chromosome 11 open reading frame 68)
- TACC1 (transforming acidic coiled-coil containing protein 1)
- APP (amyloid beta precursor protein)
- SLC7A6 (solute carrier family 7 member 6)
- MCM7 (minichromosome maintenance complex component 7)
- FGD1 (FYVE, RhoGEF and PH domain containing 1)
- FLNC (filamin C)
- CINP (cyclin dependent kinase 2 interacting protein)
- PRMT2IP (PRMT2 interacting protein)
- GANAB (glucosidase II alpha subunit)
- GALNS (galactosamine (N-acetyl)-6-sulfatase)
- APEX2 (apurinic/apyrimidinic endodeoxyribonuclease 2)
